Organism: Mus musculus
Source: Enrichr library Gene Perturbations from GEO
Set type: genes differentially expressed after knockdown, knockout, mutation or overexpression of the named gene
Resource: http://www.ncbi.nlm.nih.gov/geo/

Up-regulated or higher (281):
Dgat2, Atp5pb, Coq9, Mgst1, Dld, Mmadhc, Lgals1, Ndufb3, Cox4i1, Bkgd, Ndufv2, S100a1, Ccnd2, Atp5f1a, Aco2, Hp, Ndufb5, Idh3a, Cox6b1, Ndufa10, Apoe, Atp5f1c, Atp5f1b, Mgst2, Atpaf2,
Cox8a, Cdo1, Acadl, Rnf11, Ak2, Ndufa9, Gsta4, Hmgcs1, Coxfa4, Glul, Pmpcb, Eci1, Mcrip2, Cs, Atp5me, Acaa2, Oxct1, C1qbp, Prdx3, Dlst, Gde1, Slc25a10, Idh3b, Nme2, Nudt7,
Nnmt, Acat1, Abcd3, Dhrs7b, Mpc1, Uqcrc2, Ndufv1, Retn, Mdh1, Uqcrfs1, Mtx2, Atp5f1d, Cpt2, Slc25a5, Ephx2, Lpin1, Vdac1, Ivd, Ndufs8, 3930401B19Rik, Lonp1, Ndufb8, Acox1, Ndufs3, Timm23,
Ndufb7, Psmb3, Prkaca, Mccc1, Fmo1, Echdc1, GM3601, Acads, Noct, Fabp5, Timm13, Gapdh, Pdhb, Atp5f1e, Ndufa7, Ndufv3, Atp5pd, Gstz1, Cyp2e1, Atp1a2, Pck1, Nabp1, Uqcr11, Rab1b, Ndufa12,
Tmem14c, Ndufs1, Gpd1, Pccb, Lgals3bp, Ghitm, Uqcrh, Pex13, Pdk4, Ndufb6, Apmap, Cox19, Pgk1, Immt, Etfb, Uqcrb, Cox6a1, Cox5a, Taldo1, Adipor2, Psmb7, Oplah, Cluh, Hbb-b1, Atp5mc3,
Dnajb9, Ndufa8, Aldh1a7, Psma1, Abhd5, Gpi1, Acsl1, Plin2, Cox5b, Hadha, Tmem205, Ndufb10, Rps2, Dgat1, Aspa, Cycs, Ndufc1, Slc25a3, H2bc13, Tpi1, Reep6, G0s2, Ca3, Apoc1, Acadvl,
Ndufs7, Dlat, Trp53inp2, Aldoa, Ltc4s, Sdha, Ppa1, Hadhb, Ldha, Rexo2, Hsd17b4, Grina, Cisd1, Grpel1, Eci2, Ech1, Bckdhb, Uqcrc1, Gm10221, Rab5if, Vdac2, H2ac18, Prxl2b, Cat, Cmpk1,
Chchd2, Acadm, Pcca, Suclg1, Pcx, Pfkl, Lamtor1, Micos10, Slc25a39, Sod2, Bscl2, Ndufs5, Ppp2r5a, Idh3g, Etfdh, Rbm28, Ndufs6, Atp5mk, Echs1, Ndufa13, Cox7c, Tst, Hadh, Fh1, Pgam1,
Ighm, Ndufa1, Ces1f, H4c3, Uqcr10, Mgll, Ywhab, Ifi27l2a, Hsd17b12, Elovl3, Plbd1, Cox8b, Adh1, Chpt1, Cox6c, Ppm1m, Adig, Trap1, Ndufab1, Hprt1, Pfkfb3, Pex16, Enpp2, Atp5mf, Sod1,
Micos13, Lamp1, Ndufb4, Pgm2, Ces1d, Ndufa3, Ndufa6, Cox7a2, Acaa1b, Mpc2, Gm16374, Mdh2, Arxes1, Alas1, Acad11, Ndufb11, Ormdl3, Chchd10, Mlf2, Atp5po, Rilpl2, Sdhb, Uba52, Park7, Ndufs2,
Cidea, Lpl, Atp5pf, Me1, Acacb, Arxes2, Fabp4, Dnajc15, Gpt, Hspd1, Ndufb9, Scp2, Hibadh, Psmb5, Cyb5b, Chchd2l2, Slc27a1, Hacl1, Cyc1, Mrpl12, Pnpla2, Decr1, Pkm, Slc25a20, Etfa,
Mmd, Acat2, Mpdu1, Ppp1r1a, Rtn4, Gm4076

Down-regulated or lower (319):
Vim, Serpina1a, Col5a2, Cnih1, Calm1, Rps10, Myl12a, Fasn, Rpl35a, Srgn, Rpl6, Rpl18, Naca, Rps27rt, Ecm1, Morf4l1-ps1, Tsc22d1, Gm13430, Efemp1, Thrsp, Prelp, Bgn, Morf4l2, Rps7, Rps28,
LOC100044627, Rack1, Gm12508, Lgals3, Rps15a, Fkbp9, Mest, Tpt1, Cav1, Gm10269, Hsp90ab1, Gas6, Col1a2, Rpl15, Tapbp, Retnla, LOC100503055, Mcam, Col4a1, Hba-a2, Rps15, Col6a3, Dap, Ugt1a10, Gm10268,
Timp2, Rpl21, Gm5805, Rps21, Rpl26, S100a16, Rps8, Rpl14, Rpl31-ps12, Mt2, Rgs5, Igfbp4, Eif4a3, Dram1, Timp4, Thbd, Rnase4, C3, Rpl27a, Eif4g2, Anxa3, Rpl9, Rras, Rpl37rt, Tagln,
Cd302, Rpl7a, Rps12, Upk3b, Htra1, Scd2, Npr3, Adam9, Serpinh1, Gm12191, Rps29, Rps4x, Eif4a2, Fn1, Eef1a1, Fhl1, Dpt, Cavin2, Rps3, Apcdd1, Anxa5, Tmem176b, Mfge8, Ctsl, Actb,
Itm2c, Rps6-ps4, Anapc5, Ssr3, Calr, Rpl13a, Rps14, Ly6a, Gm10709, Oat, Rpl34, Lims2, Rpl23, Mgp, Rps3a1, Trf, Rbp4, Cavin3, Tmsb4x, Selenbp1, Rps5, Actg1, Rps20, H2-Aa, Aqp1,
Crip2, Tmem45b, Crtap, Emp1, Adipoq, Aoc3, Clu, Rbbp7, Mycbp2, Rpl35, Fau, Rpl5, Gstt1, Postn, Pnp, Tspo, BC094435, Rpl17-ps10, Eef2, LOC630855, Cidec, Tuba1b, Ogn, Itm2b, Hmgn2-ps1,
Gnai2, Sptbn1, Ifngr1, Rpl3, Cebpa, Ghr, Lbp, Rpsa, Sptan1, Hspb1, Nnat, Serpinb6a, Rps18, Igfbp5, Anxa1, Steap4, Rpl13, Ptma, Rps27a, Ppib, Rplp2, Rpl10, Npc2, Rps17, Flna,
Serpina3n, Amy1, Plagl1, Dcn, Morf4l1, Atp6ap1, Rps24, H6pd, Fbn1, Gm5526, Rhob, Sparc, Mrfap1, Tkt, F13a1, Myadm, H3f3b, Tinagl1, Hspa5, Nucb1, Pnpla3, Rps11, Mxra8, Gsn, Rplp0,
Slc1a5, Lep, Ccdc80, Wfdc21, Selenow, Nap1l1, Ubc, Esyt1, Col3a1, Itih5, Tpm4, Pabpc1, Htra3, Cd81, C1qc, C2, Rpl23a, Eif3f, Col6a2, Acta2, Neat1, Selenop, Hsd11b1, Cav2, Rpl4,
P4hb, Gstm1, Sh3bgrl3, Lpgat1, Eef1g, Emp3, Ly6c1, Slpi, Serping1, B2m, Sncg, Rps18-ps6, Sumo2, Lyz2, Cd151, Ctnnb1, Ero1a, Rpl7, Lrg1, Fstl1, Rpl17-ps9, H3f3a, Hacd2, Ccl6, Acly,
Ifitm2, Aldh1a1, Rpl37a, Eepd1, Crip1, Chst1, H2-L, Rpl10a, Fermt2, Ifitm3, Cst3, Lyz1, Amotl2, Mt1, Grn, Igfbp6, Mprip, Pxmp2, Arpc2, Rps26, H2-Eb1, Col6a1, Rpl14-ps1, Sult1a1, Rpl28,
Rgcc, Rps16-ps2, Gpx3, Csf1r, C1qa, Col4a2, S100a10, Rps23, C1s1, Adamts5, Scd1, Ahnak, S100a6, Rps25, Calu, Lrp1, Rpl41, Eef1b2, Rpl36al, Rpl36a, Rplp1, Serpina3c, Tmsb10, Ftl1, Rpl8, Cd74,
Cryab, Akr1a1, Mrc1, Chmp5, Rpl38, C4b, Gm10335, Dynll1, Myo1c, Dstn, Rpl39, Rarres2, Tuba1a, Ifrd1, Txnip, Gm6788, Psap, Rpl19

Set: Cidec KO mouse GSE22693 sample 541
Study: GSE22693
